Organism: Homo sapiens
Source: Enrichr library Gene Perturbations from GEO
Set type: genes differentially expressed after knockdown, knockout, mutation or overexpression of the named gene
Resource: http://www.ncbi.nlm.nih.gov/geo/

Up-regulated or higher (329):
ABCC5, ABHD12, ACP6, ACSL3, ACTA1, ACTB, ACTG1, ADAM9, ADM, AGR2, AKR1E2, ANKRD22, ANO6, ANXA1, ANXA2, ANXA2P1, ANXA2P2, ANXA3, APLP2, APP, ARFGEF1, ARHGAP29, ARHGAP5, ARID5B, ARL4D,
ARLN, ASAH1, ASAP1, ATP2B1, ATP2C1, ATP5PF, ATXN10, B2M, BAMBI, BCAM, BCHE, BMI1, BSG, BST2, BTG1, BZW2, CAMK2N1, CAP1, CAPZA2, CCL2, CCNG2, CCNI, CD164, CD47, CD63,
CD9, CDC42, CDC50A, CDH1, CDH10, CDH3, CDK2AP1, CDK4, CERK, CKMT1A, CLCN3, CLDN1, CLDN4, CLIP1, CMTM6, COL12A1, CRABP2, CRTAP, CSTB, CTNNA1, CTSV, CYFIP1, DDOST, DDX5, DHX15,
DPM1, DRAM1, EFEMP1, EFNA1, EFNB2, EGLN3, EHF, EID1, EIF3CL, EIF4G2, ELF5, EPB41L5, EPCAM, ERBB2, ERMP1, ETFA, F2RL1, FAM107B, FAM241A, FBP1, FLNA, FOXF2, FUT8, FXYD3, GABRQ,
GDF1, GLUL, GNG10, GOLM2, GPNMB, GPR158, GPRC5A, GRN, GSN, GSPT1, GSR, H1-0, HACD2, HEBP2, HERC2P3, HEXIM1, HLA-A, HLA-B, HLA-C, HLA-E, HLA-F, HLA-G, HLA-H, HLA-J, HLA-L,
HNRNPA3, HNRNPH2, HSP90AA1, HSP90AA6P, HSP90AB1, HSPA13, HSPA1A, HSPA1B, HSPB1, IER5L, IFI6, IGFBP5, INPP4B, INSIG2, IREB2, ITGB1, ITGB6, ITM2B, KRT18, KRT6C, LAMP1, LAPTM4B, LGALS3, LIMA1, LIMK2,
LINC01001, LIPA, LIPH, LMO4, LOC100130331, LOC644936, LPCAT1, LRRC1, M6PR, MACROH2A1, MAGEF1, MAL2, MANBA, MAPK8IP3, MARCKSL1, MDK, MEGF9, MGST1, MIS18A, MPLKIP, MPZL2, MX1, MYL12A, MYL12B, MYL6,
MYL9, MYO1B, MYOF, NCBP2, NGRN, NIPA2, NLGN4X, NPNT, NUDT4, OCLN, OSBPL9, PABPC1, PABPC3, PABPN1, PALLD, PATZ1, PCDH9, PCDHB2, PDIA3, PDIA3P1, PERP, PFN2, PI4KAP2, PIP, PKM,
PKP2, PLCG2, PLK2, PLPP2, PMEPA1, PNRC2, POTEM, PPIB, PPP2R1A, PPP3CA, PPT1, PRCP, PSAP, PSMA4, PTK2, PTPRK, PURB, QARS, RAB11A, RAB5A, RAC1, RAD23B, RALGPS2, RALY, RBM39,
RESF1, RHOB, RN7SK, RNU4-1, ROBO1, RPL13AP20, RPL34, RPL6, RPN2, RPS17, RYK, S100A10, S100A11, S1PR3, SC5D, SDC1, SDC4, SDCBP, SDHAP2, SEC11A, SEC61A1, SERF2, SERPINH1, SF3B1, SGMS1,
SGPP1, SHOC2, SKIL, SLC25A42, SLC29A3, SLC35A1, SLC38A2, SLC39A8, SLC40A1, SLC44A1, SLC5A6, SLC66A3, SLC6A6, SLC7A5P2, SMAGP, SMARCA5, SMG1P1, SMG1P2, SMG1P3, SMG1P5, SNORA31, SPINT2, SPTSSB, SRP14, SRSF5,
SRSF8, SRSF9, STAT1, SUZ12, SYPL1, TACSTD2, TAF7, TC2N, TESK2, TGFB2, THBS1, TIMP1, TM7SF2, TM9SF3, TMBIM6, TMEM123, TMEM165, TMEM184C, TMEM43, TMEM45B, TMEM87A, TMSB4X, TMSB4XP2, TMSB4XP6, TMTC3,
TNFRSF12A, TOB2, TOP2B, TOR1B, TRMT112, TSPAN31, TTC14, TUBA1A, TXNRD1, U2AF1, UBC, UBE2D3, UBR5, UGDH, USP53, VCX, WASHC4, WSB1, YWHAZ, ZBTB39, ZDHHC16, ZDHHC7, ZFAND5, ZMPSTE24, ZNF217,
ZNF324B, ZNF595, ZNF765, ZYX

Down-regulated or lower (271):
AARS1, ABCA2, ACLY, ACOT4, ADIPOR1, AHCY, AHNAK2, AKR7A2, AKR7A3, ALDOA, ALG3, ANAPC5, ANLN, AREG, ARF1, ARL6IP1, ARV1, ASPH, ASS1, ATP5MC1, ATP5MC2, ATP5MF, ATP6V0C, AURKA, AZGP1,
BHLHE40, BPNT1, CA12, CA8, CAPRIN1, CAPZB, CBX5, CCNB1, CCT3, CCT6A, CDKN3, CDV3, CENPL, CERS2, CNBP, CNIH4, COXFA4, CPSF2, CRIM1, CRYBG1, CSNK2B, CTSD, CXCL12, DCAF6, DCPH1,
DCTN3, DEGS2, DEK, DHTKD1, DLG5, DTL, EEF1A2, EEF2, EFHD1, EI24, EIF1, EIF2B1, EIF2S1, EIF2S3, EIF4H, ELOVL5, ELOVL7, EMP2, ENO1, EPRS1, ERBB3, ERH, ETNK2, FASN, FDFT1,
FHL2, FJX1, FLII, FLNB, G3BP1, GAGE1, GAGE12C, GAGE13, GAGE2E, GAGE8, GALNT6, GARS1, GATA3, GDI1, GLUD2, GNAS, GNB4, GPX4, GREB1, GRHPR, GRINA, GTSF1, GUCD1, H1-2, H1-4,
H1-5, H2AC16, H2AC18, H2AC20, H2AC7, H3C11, H3C2, H3C7, HEATR1, HNRNPU, HYOU1, IARS1, IARS2, IER3, IFITM10, IGFBP4, IL6ST, ILF2, JPT1, KCTD3, KIF5B, KPNA2, KRT19, LDHA, LGALS1,
LMAN1, LMNA, LOC285847, LONP2, LRRC58, LTAP1, LTBP1, MAN1A1, MAP3K1, MCM7, MDH2, MGP, MIF, MINDY1, MPHOSPH6, MRFAP1, MRPL24, MTHFD2, MTPN, MUC1, MYBL1, NABP2, NADK2, NAP1L1, NAXE,
NBL1, NCAPD3, NEBL, NFIC, NHERF1, NLRP2, NME1-NME2, NOMO2, NQO1, NT5DC2, NUF2, NUP210, OLFM1, P4HB, PA2G4, PBX1, PEG10, PFKFB3, PGR, PGRMC1, PIAS3, PLOD2, POLD2, POLDIP2, PPIF,
PPP1CC, PRAME, PRC1, PRELID3B, PRLR, PRR13, PSMF1, PTGES, PTTG1, PXK, PXMP4, RABEP1, RACGAP1, RACK1, RANBP3L, RBM34, REEP6, RFC5, RHNO1, RMND1, RMRP, RNF187, RNU5E-1, RPL12, RPL13A,
RPL14, RPL23A, RPL35, RPL38, RPL41P5, RPL7, RPS15A, RPS18, RPS2, RPS21, RPS26, RPS27, RPS27A, RPS28, RPS4X, SACK1D, SATB1, SCD, SELENOP, SERINC3, SHISA2, SHMT2, SLC25A1, SLC3A2, SLC7A5,
SNORD33, SNORD3D, SNORD76, SQSTM1, SRGAP2, SRM, SRPRB, STC2, STRAP, TAB2, TAF9B, TBL1XR1, TCP1, TFG, TGFB3, TMED10, TMEM183A, TMEM97, TOB1, TOMM70, TOP2A, TOPBP1, TPD52L1, TPX2, TRIP13,
TRPS1, TSNAX-DISC1, TTC39A, TUBA1B, TUBA4A, TUBB, TUBB4B, TUBG1, UBAP2L, UBE2T, UBL3, UCK2, UHMK1, VDAC3, VKORC1, WDR26, WNK1, WWC3, XBP1, YWHAG, ZWINT

Gene list: ERBB3 knockdown human GSE19921 sample 1897
Study: GSE19921
